Gene set: CPC015 A375 6H-salmeterol-10.0
Species: Homo sapiens
Database: Enrichr library LINCS L1000 Chem Pert
Set type: genes differentially expressed after treatment with a drug or compound
Resource: https://clue.io/

Up-regulated or higher (47):
- KCNK7 (potassium two pore domain channel subfamily K member 7)
- TADA3 (transcriptional adaptor 3)
- APOOL (apolipoprotein O like)
- NPM1 (nucleophosmin 1)
- RPL18 (ribosomal protein L18)
- SHTN1 (shootin 1)
- CMAS (cytidine monophosphate N-acetylneuraminic acid synthetase)
- CACNB2 (calcium voltage-gated channel auxiliary subunit beta 2)
- IGSF9B (immunoglobulin superfamily member 9B)
- NRG1 (neuregulin 1)
- HSPA13 (heat shock protein family A (Hsp70) member 13)
- NRXN2 (neurexin 2)
- IDS (iduronate 2-sulfatase)
- KDELR2 (KDEL endoplasmic reticulum protein retention receptor 2)
- CPSF7 (cleavage and polyadenylation specific factor 7)
- PPP1R14B (protein phosphatase 1 regulatory inhibitor subunit 14B)
- NR4A3 (nuclear receptor subfamily 4 group A member 3)
- KIF2A (kinesin family member 2A)
- EDA2R (ectodysplasin A2 receptor)
- TEX10 (testis expressed 10)
- ATOSB (atos homolog B)
- TNFRSF9 (TNF receptor superfamily member 9)
- NRP2 (neuropilin 2)
- ZNF821 (zinc finger protein 821)
- CPA2 (carboxypeptidase A2)
- LOC100508797
- IFI44L (interferon induced protein 44 like)
- CREB3L1 (cAMP responsive element binding protein 3 like 1)
- RIMS2 (regulating synaptic membrane exocytosis 2)
- TRAM2 (translocation associated membrane protein 2)
- PLXNA1 (plexin A1)
- ATP6V1D (ATPase H+ transporting V1 subunit D)
- NR3C1 (nuclear receptor subfamily 3 group C member 1)
- ITSN2 (intersectin 2)
- MEAK7 (MTOR associated protein MEAK7)
- INF2 (inverted formin 2)
- ITPK1 (inositol-tetrakisphosphate 1-kinase)
- CAPRIN1 (cell cycle associated protein 1)
- CNOT3 (CCR4-NOT transcription complex subunit 3)
- SERPINB13 (serpin family B member 13)
- NQO2 (N-ribosyldihydronicotinamide:quinone dehydrogenase 2)
- KLK10 (kallikrein related peptidase 10)
- CDH6 (cadherin 6)
- ATG9A (autophagy related 9A)
- CXCR5 (C-X-C motif chemokine receptor 5)
- ITGA2B (integrin subunit alpha 2b)
- ADCY9 (adenylate cyclase 9)

Down-regulated or lower (42):
- AAK1 (AP2 associated kinase 1)
- ACSBG1 (acyl-CoA synthetase bubblegum family member 1)
- ALOX5AP (arachidonate 5-lipoxygenase activating protein)
- ARHGAP25 (Rho GTPase activating protein 25)
- ASMT (acetylserotonin O-methyltransferase)
- ATP6V0C (ATPase H+ transporting V0 subunit c)
- ATP6V0E1 (ATPase H+ transporting V0 subunit e1)
- BATF (basic leucine zipper ATF-like transcription factor)
- BAX (BCL2 associated X, apoptosis regulator)
- C11orf71 (chromosome 11 open reading frame 71)
- CCL5 (C-C motif chemokine ligand 5)
- CHN2 (chimerin 2)
- CLDN18 (claudin 18)
- DSG2 (desmoglein 2)
- EHMT1 (euchromatic histone lysine methyltransferase 1)
- ERAP1 (endoplasmic reticulum aminopeptidase 1)
- FBXO38 (F-box protein 38)
- FGA (fibrinogen alpha chain)
- FGFR2 (fibroblast growth factor receptor 2)
- GRM5 (glutamate metabotropic receptor 5)
- HEMK1 (HemK methyltransferase 1, mitochondrial release factors N(5)-glutamine)
- IQGAP1 (IQ motif containing GTPase activating protein 1)
- LINC01565 (long independently transcribed non-coding RNA 1565)
- NOSIP (nitric oxide synthase interacting protein)
- POLR1HASP (POLR1H antisense, pseudogene)
- SH3BP5 (SH3 domain binding protein 5)
- SKIC2 (SKI2 subunit of superkiller complex)
- USP22 (ubiquitin specific peptidase 22)
- ZNF783 (zinc finger protein 783)
- ZNF839 (zinc finger protein 839)
- ZNF84 (zinc finger protein 84)
- ZNF93 (zinc finger protein 93)
- ZNHIT1 (zinc finger HIT-type containing 1)
- ZNHIT2 (zinc finger HIT-type containing 2)
- ZNRF4 (zinc and ring finger 4)
- ZP2 (zona pellucida glycoprotein 2)
- ZPBP (zona pellucida binding protein)
- ZRSR2 (zinc finger CCCH-type, RNA binding motif and serine/arginine rich 2)
- ZSCAN12 (zinc finger and SCAN domain containing 12)
- ZSCAN16 (zinc finger and SCAN domain containing 16)
- ZYX (zyxin)
- ZZEF1 (zinc finger ZZ-type and EF-hand domain containing 1)
